Gene set: VUF11207
Species: Homo sapiens
Database: Harmonizome dataset DeepCoverMOA Drug Mechanisms of Action
Link: https://pubchem.ncbi.nlm.nih.gov/compound/72501338
Set type: drug perturbation
Association: gene-small molecule associations by differential expression of gene following small molecule perturbation
Measurement: protein expression by mass spectrometry

High expression (97):
ADGRL1, SIVA1, RAD52, KDM5B, ADGRF1, KMT2B, FGFBP1, H2AX, MYH7B, SMAD3, TFDP2, DENND4B, ALDH1A2, ALDH1A3, INO80D, CPNE7, TEN1, SASH1, MLXIPL, DAAM1, ABL1, ROBO3, NEK4, SQSTM1, RPP14,
UBXN8, GDF15, PCDH1, FBXO17, FAM13A, ZBED2, TMCC1, IFITM3, PFKFB1, PLCD1, MED10, PFKFB4, FDFT1, GALNT5, NQO1, PRAG1, NDRG1, SEZ6L2, ACSS2, USP43, CDC26, PLAU, DDX60L, GDA, BLOC1S4,
SNRPA1, TPM4, MFSD8, DDX46, HPCAL1, HMGCR, ZSCAN20, FBXL3, VWA5A, AKAP12, CNTNAP3, CXXC5, LMNA, PALM3, SNPH, FAM219B, PRG4, SCD, UBXN1, PHF1, FBXL15, TTLL5, SLC20A1, RASGRP2, SEC23A,
SERPINE1, PSMB10, LGALS3, ANGPTL4, ANXA2, FOSL1, EVI5, ERBB4, PLEKHA3, CAPZB, TPM3, TXNL1, TMSB10, BPTF, ATP5F1A, DENND4A, MTMR8, HMGCS1, HSD17B7, ACTBL2, EHBP1L1, MZT2B

Low expression (99):
AHR, SIAH2, FSIP2, SLC3A2, DDX11, CASZ1, TRMO, RGN, BORA, RBL2, BAIAP2, LRRC8B, SEMA4D, EIF4G2, CENPP, SLC7A2, CAMTA2, ABCC9, IFT43, B3GALNT1, PBLD, CDK11A, NADSYN1, LYST, ENC1,
HDAC1, TMEM179B, MOSPD1, ZKSCAN2, SLC7A1, LRRCC1, NSUN3, ZBTB24, UBXN2B, PLEKHF1, STRIP2, DOHH, ARHGAP42, LYAR, ITGB1BP1, SDHA, RAB5A, ANKRD12, PJA1, SON, POLR2I, GRWD1, TPK1, DKK1, PDCD2,
PSMG4, DXO, SLC12A8, SLC2A3, GPATCH4, M1AP, GPD1, CEP44, DAD1, POP1, MLX, DNAJA2, MPP2, MKS1, RPS28, PPP1R15B, CDC37, STARD9, KLHL18, SH2D5, USP13, IFI30, TSPOAP1, GDE1, LINS1,
BICRAL, TMEM222, ASAH1, SLC26A2, INPP5J, RCHY1, ZNF317, NCDN, RPS27A, NAAA, TMEM70, CPAP, STING1, CREBZF, SEMA6B, PHF13, TNS3, POGZ, PXMP2, EFCAB14, CENPM, DUSP7, NFKBIE, CENPF
